ubiquinol 9962735 mouse GSE15129 sample 3457
Mus musculus, Enrichr library Drug Perturbations from GEO

Study: GSE15129
Set type: genes differentially expressed after treatment with a drug or compound
Resource: http://www.ncbi.nlm.nih.gov/geo/

Up-regulated or higher (333):
Fkbp3, Ndrg4, Cct4, Laptm4b, Cnbp, Mrpl39, Nkiras1, Polr2i, Rps28, RAB1, Art3, Eif3f, Abcc9, Cyc1, Ero1a, Epas1, Rps13, Slc25a37, Gm3150, Mdh1, Dazap2, Gsn, Uqcrc2, Rps6-ps2, Slc25a11,
Ctbp1, Timmdc1, Ubb-ps, Fyco1, Vbp1, Nrp1, Tnnt2, Ehbp1, Rps12, Tent5c, Ppp1r3c, Ppm1k, Grsf1, Pptc7, Tcp1, Sucla2, Rps27rt, Gstp1, Trim63, Mrpl51, Gm12508, Smpx, Hnrnpk, Csrp3, Atp5pd,
Plin3, Hipk3, Hrc, Fos, Rsad2, Ywhae, Akr1b1, Rpl27a, Oaz1, Suclg1, Dars1, Hba-a2, Btbd1, Vdac3, Psmb4, Tmem230, Rtl8a, Mrpl41, Irgm2, Tspan13, Ndufs7, Chmp2a, Fech, Eif3e, Myzap,
Snx17, Scd1, Tmsb4x, Actb, Arl3, Casq2, Myl7, Rpsa, Dsp, Lclat1, Atp5f1b, Pgk1, Pln, Rpl36a, Ncoa4-ps, LOC100503721, Irx3, Svil, Pebp1, Qki, Clic5, Nek9, Actc1, Rpl4, Bnip3l,
Morf4l1, Alas1, Gstk1, Hopx, Gsto1, Hadh, Ifitm3, Eif2s3x, Ndufs6, Btg2, Psmb9, Pdhb, Pdcd5, Plaat3, Iigp1, Parm1, Emc2, Carnmt1, Tmem182, Higd1c, Rps6-ps4, Atp5pb, Rpl10, Gdpd3, Ptgds,
Rpl3, Amacr, Pfkm, Stard10, Taf9-ps, Klhl41, Rpl5, Tjp1, Ppp2r1a, Paip2, Lynx1, Lgals1, Hk2, Dhrs7c, Gja1, Rps29, Pabpc1, Sptbn1, Mkrn1, Strip2, Rtraf, LOC100505088, Tmem50b, Mov10l1, Gpx1,
Tuba4a, Cav1, Myocd, Sem1, Psme1, Neat1, Dnpep, Rpl7, Ciao2a, Vdac2, Anxa5, Rpl37rt, Ndufb3, Myh7, Rpl17-ps9, Gm4076, Nipsnap2, Igkv6-23, Rpl22l1, Dusp1, Tmx2, Ndufb5, B2m, Alas2, Bckdhb,
Srsf5, Ndufa9, Rpl23, H2-T23, Apoe, Oat, Rpl38, Pfn1, Glul, Npm1, Hnrnph1, Ldhb, Sh3kbp1, Mela, Impdh2, Ndufb6, Aqp1, Pah, Psma5, Vwf, Dynll2, AW112010, Snca, Vegfb, Vcp,
Uqcrb, Rps8, Rps25, Ldb3, Odc1, Mtres1, H2-K1, Qdpr, Vti1b, Clu, Nsfl1c, Egr1, Dstn, C3, Ppp1r14c, Gpi1, Rpl13, Lrrc2, Hnrnpul1, Gbp2, 6720475J19Rik, Iqschfp, Idh1, Rps4x, Rpl23a,
Ndufv2, Sln, Gm14419, Metap2, Pacsin2, Tnnc1, Smyd2, Prkaca, Hmgn1, Rps10, Ndufb11, Cox6c, Eif3k, BC094435, Aifm1, Pink1, Anapc13, Eef1b2, Tgtp1, Bpgm, Rbbp7, Obscn, Taldo1, Glrx5, Myl6,
Slc25a4, Ctnna1, Rps24, Dek, Tm4sf1, Unc45b, Hpf1, Ogn, Clasp1, Sumo2, Tnni3, Lmod3, Gcsh, Oxct1, H3f3b, Tuba1b, Ehd4, Myl3, Eci1, Ubc, Calr, Csde1, Chmp4b, Hspa5, Nppa,
Rpl21, Morf4l1-ps1, Lmo7, Myom2, Mybphl, Ybx1, Rps3a1, Igfbp5, Hsp90b1, Rpl3l, Hmgn2-ps1, Ube2e3, Plpp3, Cd74, Mccc1, Dcn, Ivns1abp, Hspb6, Ndufa12, Idh3g, Stard7, Hbb-b2, Rpl8, Rps20, Tmem176b,
Hnrnpab, Cs, Pkia, Tuba8, Agl, Myl4, Ddx3x, Gbp7, Serpinb6b, Gvin1, Aldh6a1, Rpl31-ps12, Pltp, Bex1, Igtp, Lamp1, Snx2, Ppp2r3a, Ankrd1, Anp32b, Mylk3, Rp9, Tsc22d1, Trap1, Scp2,
LOC100503055, Fkbp9, Synpo2l, Ctla2a, Abracl, Nexn, Rps15a, Nnt

Down-regulated or lower (267):
1200015M12Rik, 3930401B19Rik, Abra, Acadl, Acadvl, Acot13, Actn2, Adprhl1, Adss1, Aldoa, Alpk2, Alpk3, Amd1, Ankrd23, Aox1, Apbb1, Apobec2, Arf1, Asb11, Atf4, Atp5f1d, Atp5f1e, Atp5mc1, Atp5mc3, Atp5mf,
Atp5mk, Atp5po, AY036118, Bdh1, Bgn, Bhlhe40, Bnip3, Bola3, Bsg, Cat, Ccn2, Cdc34, Cdv3, Cebpb, Chchd1, Chchd10, Chordc1, Ciao2b, Ckm, Cmya5, Col3a1, Col4a1, Col4a2, Comt, Coq9,
Cox19, Cox4i1, Cox6b1, Cox7a1, Cox7a2, Cox8b, Coxfa4, Cpt1b, Crip1, Cryab, Cst3, Ctsb, Ctsd, Depp1, Des, Dnaja1, Dnajb1, Dnajb4, Dnajc15, Drap1, Dynll1, E430024C06RIK, Ech1, Eef1a1, Eef1a2,
Egln1, Egln3, Eif4a2, Eif5a, Eno3, Ephx2, Esam, Esd, Etfa, Fabp3, Fhl1, Flnc, Frmd5, Fth1, Fxyd1, Gabarapl1, Gapdh, Get3, Gm10221, Gm10269, Gm10293, Gm12481, GM3601, Gm5526, Gm5805,
Gm6402, Gm6788, Gm8225, Gm9790, Got1, Gpihbp1, Gpx4, Grpel1, H2bc4, Hadha, Herpud1, Hint1, Hsp90aa1, Hsp90ab1, Hspa1a, Hspa1b, Hspa8, Hspb1, Hspb2, Hspb7, Hsph1, Id1, Ier3, Ifitm2, Igfbp7,
Immp1l, Itm2b, Bri3, Kpna2, Ldha, Lims2, Lmod2, LOC630855, Lpl, Ltbp4, Ly6c1, Man2a1, Mb, Mdh2, Mknk2, Mpc1, Mrfap1, Mrpl12, Mrpl14, Mrpl28, Msrb1, Mt1, Mt2, Myl12a, Myot,
Myoz2, Ndrg2, Ndufa11, Ndufa13, Ndufa2, Ndufa3, Ndufa7, Ndufa8, Ndufb2, Ndufb4, Ndufs5, Ndufs8, Ndufv3, Nme2, Noct, Nppb, Nrap, Nuak1, Oaz1-ps, Id3, Otud1, P4ha1, Pam, Pdha1, Pdhx,
Pdk4, Phb1, Phka1, Picalm, Pkm, Plin2, Pmpcb, Rbp7, Polr2k, Polr2l, Popdc2, Popdc3, Postn, Prdx3, Prxl2b, Psma2, Psmb7, Psmc4, Pygb, Pygm, Raph1, Rasl10b, Resf1, Retreg1, Rgs5,
Rhobtb1, Rpl10a, Rpl18a, Rpl19, Rpl28, Rpl32, Rpl37a, Rpl39-ps1, Rpl41, Rplp1, Rps11, Rps14, Rps17, Rps18-ps6, Rps3, Rsrp1, Ryr2, S100a1, Sar1b, Saraf, Cd36, Scarb2, Scn4b, Sdhaf4, Sdhc,
Sdhd, Selenop, Selenow, Serpinh1, Shld1, Slc25a3, Slc2a4, Slc35f5, Slc6a8, Smdt1, Sox18, Sparc, Sparcl1, Sqstm1, Stip1, Tacc2, Tcap, Tecr, Tecrl, Tesc, Timm10, Timm17a, Timm23, Timm8b, Tmem38a,
Tnfrsf12a, Tomm5, Tpm4, Trim54, Trmt5, Tsc22d3, Ttn, Txnip, Ugp2, Uqcr10, Uqcr11, Uqcrfs1, Uqcrq, Vdac1, Vim, Wfs1, Zbtb16
